SKI II
Homo sapiens, Harmonizome dataset DeepCoverMOA Drug Mechanisms of Action

Link: https://pubchem.ncbi.nlm.nih.gov/compound/753704
Set type: drug perturbation
Association: gene-small molecule associations by differential expression of gene following small molecule perturbation
Measurement: protein expression by mass spectrometry

High expression (98):
- CYP1A1 (cytochrome P450 family 1 subfamily A member 1)
- SEC24D (SEC24 homolog D, COPII component)
- TNFRSF6B (TNF receptor superfamily member 6b)
- CREB3L2 (cAMP responsive element binding protein 3 like 2)
- AGRN (agrin)
- CTSL (cathepsin L)
- HID1 (HID1 domain containing)
- CYP4F11 (cytochrome P450 family 4 subfamily F member 11)
- JAG1 (jagged canonical Notch ligand 1)
- GDF15 (growth differentiation factor 15)
- SERPINI1 (serpin family I member 1)
- SEC11C (SEC11 homolog C, signal peptidase complex subunit)
- NUCB2 (nucleobindin 2)
- IGFBP6 (insulin like growth factor binding protein 6)
- C18orf32 (chromosome 18 open reading frame 32)
- HMOX1 (heme oxygenase 1)
- NRP1 (neuropilin 1)
- RABAC1 (Rab acceptor 1)
- FGF19 (fibroblast growth factor 19)
- PLAU (plasminogen activator, urokinase)
- LAMC2 (laminin subunit gamma 2)
- LAMB3 (laminin subunit beta 3)
- TNFRSF1A (TNF receptor superfamily member 1A)
- RAET1G (retinoic acid early transcript 1G)
- SERPINE1 (serpin family E member 1)
- SLC7A11 (solute carrier family 7 member 11)
- MCFD2 (multiple coagulation factor deficiency 2, ER cargo receptor complex subunit)
- NIBAN1 (niban apoptosis regulator 1)
- MANF (mesencephalic astrocyte derived neurotrophic factor)
- KLK6 (kallikrein related peptidase 6)
- PCSK9 (proprotein convertase subtilisin/kexin type 9)
- CREG1 (cellular repressor of E1A stimulated genes 1)
- SRXN1 (sulfiredoxin 1)
- CYBA (cytochrome b-245 alpha chain)
- GCLC (glutamate-cysteine ligase catalytic subunit)
- HYOU1 (hypoxia up-regulated 1)
- ATF6 (activating transcription factor 6)
- HSPA5 (heat shock protein family A (Hsp70) member 5)
- COL12A1 (collagen type XII alpha 1 chain)
- FTL (ferritin light chain)
- DNAJB9 (DnaJ heat shock protein family (Hsp40) member B9)
- PLAUR (plasminogen activator, urokinase receptor)
- UGDH (UDP-glucose 6-dehydrogenase)
- HSPA13 (heat shock protein family A (Hsp70) member 13)
- FNDC3B (fibronectin type III domain containing 3B)
- IGFBP2 (insulin like growth factor binding protein 2)
- PGM3 (phosphoglucomutase 3)
- SERPINB8 (serpin family B member 8)
- UPP1 (uridine phosphorylase 1)
- EFNB2 (ephrin B2)
- PDIA4 (protein disulfide isomerase family A member 4)
- GFPT1 (glutamine--fructose-6-phosphate transaminase 1)
- EIF2AK3 (eukaryotic translation initiation factor 2 alpha kinase 3)
- CLU (clusterin)
- SIL1 (SIL1 nucleotide exchange factor)
- GMPPA (GDP-mannose pyrophosphorylase A)
- LTBP3 (latent transforming growth factor beta binding protein 3)
- ARMCX3 (armadillo repeat containing X-linked 3)
- DNAJC3 (DnaJ heat shock protein family (Hsp40) member C3)
- EXT2 (exostosin glycosyltransferase 2)
- HYCC2 (hyccin PI4KA lipid kinase complex subunit 2)
- SEC61B (SEC61 translocon subunit beta)
- PCDH1 (protocadherin 1)
- BBS9 (Bardet-Biedl syndrome 9)
- ARFGAP3 (ARF GTPase activating protein 3)
- ERLEC1 (endoplasmic reticulum lectin 1)
- LRIG2 (leucine rich repeats and immunoglobulin like domains 2)
- PXDN (peroxidasin)
- TSPYL2 (TSPY like 2)
- SUCO (SUN domain containing ossification factor)
- NDRG1 (N-myc downstream regulated 1)
- PDGFRL (platelet derived growth factor receptor like)
- TRIB3 (tribbles pseudokinase 3)
- ABHD2 (abhydrolase domain containing 2, acylglycerol lipase)
- JPT1 (Jupiter microtubule associated homolog 1)
- SLFN5 (schlafen family member 5)
- NQO1 (NAD(P)H quinone dehydrogenase 1)
- CCN3 (cellular communication network factor 3)
- TMEM9 (transmembrane protein 9)
- SDF2L1 (stromal cell derived factor 2 like 1)
- SSR3 (signal sequence receptor subunit 3)
- TRIM16 (tripartite motif containing 16)
- FGD1 (FYVE, RhoGEF and PH domain containing 1)
- TMEM263 (transmembrane protein 263)
- KDELR3 (KDEL endoplasmic reticulum protein retention receptor 3)
- ATP7B (ATPase copper transporting beta)
- TIMP2 (TIMP metallopeptidase inhibitor 2)
- TRAM1 (translocation associated membrane protein 1)
- PTPRD (protein tyrosine phosphatase receptor type D)
- SLC33A1 (solute carrier family 33 member 1)
- SPINT2 (serine peptidase inhibitor, Kunitz type 2)
- CPA4 (carboxypeptidase A4)
- SRPRB (SRP receptor subunit beta)
- SLC39A7 (solute carrier family 39 member 7)
- KIAA1217 (KIAA1217)
- PDIA3 (protein disulfide isomerase family A member 3)
- HFM1 (helicase for meiosis 1)
- GLT8D1 (glycosyltransferase 8 domain containing 1)

Low expression (100):
PPP1R26, PLIN2, ACTN3, BCAM, MYO3A, SPATA2, DNAL4, CABLES1, MAN2C1, EGFL7, ELAPOR2, ODC1, METTL6, ARL6IP1, CHID1, ZNF367, RNF145, AHR, TNIP2, ALG3, CYB5D2, ZSCAN32, TRIB1, COA5, CD320,
SCARA3, SP110, CNTLN, ENTR1, ERVMER34-1, SMARCC2, ZNF624, CR2, ADCY9, ASIC1, FDFT1, SUGCT, PAQR4, FGA, COX19, ABHD5, TGOLN2, ENC1, LTBP4, ANO8, PHACTR2, EPOP, PDE4B, CRLF1, CLIC6,
PEG10, HOXB8, TOR4A, TTLL4, KIF20A, BMP4, ONECUT3, DNAH6, ZBTB9, DYNC2I1, KEAP1, PLK1, WSB1, FBRSL1, HOXB7, ARHGDIB, PTTG1, ZSCAN31, ESPL1, PCLAF, AXIN2, KITLG, SLC25A23, PSRC1, CCNB1,
DNAH2, CCNB2, WTIP, IP6K2, ARL4A, ZRANB1, SYDE1, DUSP6, TOR1AIP2, TM2D3, SKP2, MTFR2, FAM111B, RNF141, AP1S2, SORT1, DLGAP5, UBN1, RARA, ADGRL1, ARHGEF4, MID2, TTPA, NR1D2, ANKRD36
